POLR1B
Homo sapiens, CM4AI KOLF21J CRISPRi Gene Perturbation Atlas, Harmonizome

Up-regulated genes (307):
AASS, ABCA9, ABCB5, ABCF3, ABTB1, ACP6, ACR, ACSM1, ADAMTSL1, ADAMTSL4, ADCYAP1R1, ADGRF3, ADGRG6, AFAP1L1, AKAP19, AKR1C3, AKR7L, ALG10B, AMHR2, AMIGO2, ANKDD1B, ANKRD34B, ANKRD7, ANO5, APC2,
ARHGEF12, ASPN, B3GALT1, B3GALT2, B3GNT4, B3GNT7, BAG6, BHMT2, BMI1, BORCS6, BTBD17, BTG2, BTK, C19orf84, C1QL3, C1QTNF7, C2CD2L, C5orf58, CA1, CA10, CA4, CALCRL, CAPG, CAPN14, CAPN2,
CASC3, CATSPERD, CCDC102A, CCDC175, CCKBR, CD48, CD82, CDC42BPG, CEACAM19, CENPW, CFAP161, CFAP96, CHPF2, CHRNB2, CHRNE, CLPTM1L, CLRN1, CNTN2, CNTNAP3C, CNTNAP4, COL24A1, CPLX1, CPNE7, CPT1B, CRYAB,
DCHS1, DCST2, DEFB109B, DGAT2, DHX15, DKC1, DMRTA1, DNAH17, DPPA3, DPPA5, DRG2, DUSP8, ECM2, EFCAB10, EFHC2, EFS, EGR1, EHD2, ELAVL2, ELP5, EML5, EOLA1, EPHA3, ERAP1, ERI2,
ERMARD, FAM167B, FANCD2OS, FBF1, FBXO24, FGFR3, FIBIN, FICD, FLOT2, FMO5, GABRB3, GADD45G, GAL3ST4, GAS6, GBA2, GLI4, GPA33, GPR155, GPR87, GPRIN1, HAAO, HES4, HLA-DMA, HNRNPA1L2, HSPB6,
HYPK, IBSP, ICAM3, ID4, IL17RE, INPP4B, IRF7, ITCH, JAKMIP1, KCNG4, KCNH1, KCNH4, KCNJ2, KCNJ6, KCTD19, KIDINS220, KIF5A, KISS1, KLC2, KLC3, KLF4, KLHL34, KMT2C, LAIR1, LDLRAD3,
LETM2, LRFN1, LRRC19, LRRC31, LRRC34, LRRC37A, LST1, LTBP2, LYG2, MAFA, MAPT, MASP1, MEI4, METTL18, MID2, MIEF2, MISP3, MMP28, MORC4, N4BP2L1, NAA80, NAP1L1, NDUFV3, NGFR, NIPAL4,
NLRP10, NOTCH4, NPIPA5, NR1I2, OR1B1, OTUB2, OVCH1, OXER1, OXGR1, OXTR, P4HA2, PAH, PALM, PARP10, PAX5, PCDHGB4, PCDHGC3, PDE2A, PGBD4, PGM5, PHLDB3, PI15, PIK3R5, PKD1L2, PKHD1,
PLCL1, PLD1, PPM1M, PPP2R5C, PSMD6, PTH2R, PTMA, PTPN3, PTPRC, PYDC1, RALGDS, RAMP1, RASSF6, RIN1, RNF14, RPH3A, RPL21, RPL30, RPL37, RPL37A, RPS17, RXRB, S100A11, SCN4B, SEC14L5,
SELE, SEPTIN4, SERP2, SERPINB4, SERTAD1, SETDB2, SH2D5, SLC12A1, SLC24A3, SLC25A28, SLC2A7, SLC45A1, SLC4A10, SLC7A10, SMARCD3, SMOC1, SNX19, SORCS3, SOX8, SPATA2L, SPEF1, SPESP1, SPMIP6, STOM, STRIT1,
STXBP2, STXBP6, STYK1, SULT6B1, SUV39H1, SWSAP1, TADA3, TAF1D, TAS1R1, TBC1D9, TCERG1, TEP1, TEPSIN, TET2, TGFBR3L, TINAGL1, TINF2, TMBIM1, TMEM130, TNFSF13, TRARG1, TRMT61A, TRNT1, TSGA10, TSPAN19,
TSPAN8, TTPA, TUBA1B, TUBE1, UNC5D, UNC80, UPK3B, UST, VPS9D1, VWA7, VWC2, WBP2NL, WIF1, WLS, YY2, ZFP69B, ZNF142, ZNF17, ZNF177, ZNF304, ZNF324B, ZNF416, ZNF569, ZNF580, ZNF641,
ZNF671, ZNF674, ZNF71, ZNF835, ZNG1C, ZNRF3, ZSWIM1
